Calcineurin-Dependent Transfer Vasp Tunnel GSE74924 1
Homo sapiens, Enrichr library RNAseq Automatic GEO Signatures Human

Study: GSE74924
Set type: genes differentially expressed between conditions of a GEO RNA-seq study

Up-regulated or higher (250):
PDE12, MECP2, TERF2IP, CDK12, CDCP1, RBM4, MED10, KHDC4, NUDT15, TOX4, BYSL, RAMAC, BIRC2, NUP35, OR2C3, SMIM15, ZNF655, CDCA4, DDX5, MIOS, AL023806.1, MAFB, SRSF1, BCL2L2, DDA1,
ZPR1, ALG11, CARD6, SRSF5, GBA2, PCBP1, CCDC82, ZNF668, BIN3, SNRPG, ZNF207, SLC30A1, LYSET, SRP19, RPL36AL, SERTAD1, SEH1L, RTL6, SMIM12, LYAR, NOP58, P2RY1, RPUSD4, BCL2L1, TIMM17A,
VCP, ZNF646, RP11-745A24.1, AC073333.1, KLF13, UBE2V1, PNN, AHNAK, MIDN, SOCS4, ZNF136, FBXO34, POLR3F, LIG4, STARD5, SNX22, HNRNPH3, CCR1, BLZF1, TMEM158, ARF6, MAPK1IP1L, CYCS, UTP14A, SNRPD1,
MAT2A, TMEM115, CEBPB, KRAS, SEC61G, RAP2C, AMD1, LUC7L3, ZBED4, PHF5A, C5orf24, TAF5L, NEU3, HNRNPA0, DELEC1, PSME3, HNRNPU, ZNF597, RASSF2, EMG1, MED6, UBE2N, RP2, TUBB4B, SDHAF2,
SPTY2D1, CD2BP2, RP11-500M8.7, LYSMD3, SPRY2, CRLF1, RABL3, WDR20, DYNC1LI1, IMPA1, RBM8A, TUBA1C, ZNF622, FUBP1, SNN, TRMT6, KLF10, TEX9, RBM14, OPA3, GOSR2, RAB33B, SRSF6, MOAP1, SDF2,
GCC1, GPATCH4, DYNLL1, UTP23, C2orf69, MOB3C, SERTAD3, AKIRIN2, CLEC18A, KBTBD2, DEGS1, SEC22B, SOWAHC, ARCN1, ACTR3, ZNF281, IRGQ, SKIL, CCR5, FBXO30, COX19, CEBPG, UBQLN2, PPP4C, CTNNB1,
ZNF770, ISG20L2, PPRC1, MEPCE, HNRNPF, GALNT11, SMCR8, TRMT10C, SYNCRIP, PNRC2, MOB4, ZNF22, STRAP, ARF4, SPTSSA, F2RL3, SPCS3, LYRM2, RBM12, SZRD1, MRPL32, SRSF9, CCDC71L, FASTKD5, KRTCAP3,
MYADM, MCL1, GLRX2, RABIF, PRDM2, CLIC1, OGFOD1, EXOC8, SEC23IP, GDF15, SLC12A2, PNMA1, SECISBP2, JAGN1, CDK20, RLIM, EIF2S1, ID2, MGAT2, TIMM10B, MRPL27, ALG2, RNF185, TRIR, ATF4,
RNF6, SLC25A53, CRK, HNRNPA3, PABPN1, ARL4A, NOL12, HNRNPA2B1, NOC3L, TOPORS, TCEAL9, TP53RK, ETV7, TXNL4B, SPRTN, ZBED5, YWHAG, TSPYL1, RSRP1, KCTD7, MEX3C, PTRH2, METTL3, RHOQ, PRPF38A,
TARDBP, FASTKD2, PLEKHO2, NIFK, UTP11, SRSF2, MRPL50, CYREN, DSE, MON1B, UFM1, PNISR, B3GNT5, SHLD3, CITED4, HNRNPM, RHOG, LLPH, RRAGA, YTHDF2, RBM4B, GLRX, RBBP6, GALNT4, RARA

Down-regulated or lower (250):
ABCA9, AC084219.2, AC125232.1, ACTR3B, ACVR2B, AGAP4, AGAP5, AMZ2, AMZ2P1, ANKRA2, ANKRD10, ANKRD13A, ARID4A, ARRDC3, ASIC3, ATG2B, BAG4, BAMBI, BCL9L, BCORL1, BLTP1, BMP2K, BRD3, C17orf58, C5orf34,
CASP8AP2, CBFA2T2, CCDC66, CCNG2, CEP192, CEP295, CHP1, CLEC7A, CLPX, CNOT6L, COQ8A, CPEB3, CSNK1G3, CTD-2319I12.10, CTD-2370N5.3, DACT1, DAGLB, DAPK1, DCAF12, DCAF5, DCP1B, DENND6A, DNAJC16, DNAJC27, DOCK11,
DYRK4, ELF2, ERBB2, ERCC5, FAM221A, FAM76A, FBXL20, FBXL5, FBXO31, FNBP1, FOXK1, FOXN3, FOXO1, FOXP1, FRS3, GBP2, GNPTAB, GTF2IP1, HMGB2, HSPA1L, HTRA4, ICMT, INVS, ITPKB, JAK2,
KANSL1, KCNE1, KDM5B, KIAA0040, KIAA0753, KICS2, KMT2A, KMT5C, LRIG2, MAP3K1, MAPKAPK5, MAST2, MAT2B, MBTD1, MEN1, METTL23, MGA, MICB, MMD, MPST, MYH3, NADK2, NBPF11, NBR1, NDFIP1,
NEIL2, NEK11, NIN, NMNAT1, NPAT, NPHP3, NR2C1, PANX1, PAXBP1, PCMTD2, PDCD4, PDK4, PEX1, PHF12, PIK3IP1, PKN2, PLCG1, PMS2, POLD3, POLG2, PPARGC1B, PRDM15, PRICKLE3, PRRG4, PRUNE1,
PTGES3P1, PTPN4, PUSL1, RABGAP1L, RAD17, RAD52, RAD54L2, RALBP1, RANGAP1, RASSF4, RBM43, RCAN1, RDH10, RETREG3, RFX7, RILP, RMND5A, RNF144B, RP11-176H8.1, RP11-250H24.2, RP9, RREB1, SAXO6, SEPSECS, SEPTIN7P2,
SERPINH1, SESN3, SIK2, SIN3A, SIRT5, SKP2, SLC12A4, SLC25A38, SLC37A2, SLC46A2, SLC9B2, SLX1B, SMAD1, SNTB2, SNUPN, SNX33, SPOP, SPR, ST6GALNAC4, ST6GALNAC6, STIMATE-MUSTN1, STK16, STOM, STPG1, STX16-NPEPL1,
SULT1A3, TATDN3, TCEANC2, TENT5A, TFAP2E, TFAP4, TMEM79, TNRC6A, TNRC6B, TNS2, TOGARAM1, TRAF4, TRANK1, TUBD1, TXNIP, TXNRD3, TYSND1, UBAC2, UNC119, UNC5CL, XPO1, YPEL2, ZBTB37, ZC3H6, ZFP30,
ZFP92, ZKSCAN3, ZMYM1, ZNF101, ZNF133, ZNF141, ZNF197, ZNF212, ZNF217, ZNF224, ZNF250, ZNF251, ZNF254, ZNF383, ZNF396, ZNF415, ZNF43, ZNF431, ZNF439, ZNF44, ZNF461, ZNF485, ZNF486, ZNF490, ZNF546,
ZNF550, ZNF554, ZNF563, ZNF570, ZNF594, ZNF606, ZNF610, ZNF615, ZNF616, ZNF619, ZNF625-ZNF20, ZNF627, ZNF658, ZNF658B, ZNF700, ZNF708, ZNF74, ZNF76, ZNF763, ZNF775, ZNF788P, ZNF790, ZNF792, ZNF805, ZNF823
